Gene set: Binimetinib_COLO 205
Species: Homo sapiens
Database: Harmonizome dataset Tahoe Therapeutics Tahoe 100M Perturbation Atlas
Description: Binimetinib perturbation in COLO 205 cell line (Tahoe Therapeutics)
Set type: drug perturbation
Association: gene-drug perturbation associations by differential expression of gene following drug perturbation
Measurement: gene expression by RNA-seq

Increased expression (100):
- MACC1 (MET transcriptional regulator MACC1)
- MUC13 (mucin 13, cell surface associated)
- DSCAM (DS cell adhesion molecule)
- SPTBN1 (spectrin beta, non-erythrocytic 1)
- EPS8 (EGFR pathway substrate 8, signaling adaptor)
- STK24 (serine/threonine kinase 24)
- ST14 (ST14 transmembrane serine protease matriptase)
- MYO1E (myosin IE)
- SYNE2 (spectrin repeat containing nuclear envelope protein 2)
- AKAP13 (A-kinase anchoring protein 13)
- LMO7 (LIM domain 7)
- RNF213 (ring finger protein 213)
- DSPP (dentin sialophosphoprotein)
- KLF5 (KLF transcription factor 5)
- ATP10B (ATPase phospholipid transporting 10B (putative))
- B2M (beta-2-microglobulin)
- ELF3 (E74 like ETS transcription factor 3)
- ENO1 (enolase 1)
- SERINC5 (serine incorporator 5)
- CATSPERB (catsper channel auxiliary subunit beta)
- PDZD8 (PDZ domain containing 8)
- UBE2H (ubiquitin conjugating enzyme E2 H)
- OCLN (occludin)
- ETV6 (ETS variant transcription factor 6)
- TSC22D1 (TSC22 domain family member 1)
- FHL2 (four and a half LIM domains 2)
- EXT1 (exostosin glycosyltransferase 1)
- N4BP2L2 (NEDD4 binding protein 2 like 2)
- DST (dystonin)
- CDHR2 (cadherin related family member 2)
- JUN (Jun proto-oncogene, AP-1 transcription factor subunit)
- SPATS2L (spermatogenesis associated serine rich 2 like)
- VMP1 (vacuole membrane protein 1)
- RAB11FIP1 (RAB11 family interacting protein 1)
- PARP14 (poly(ADP-ribose) polymerase family member 14)
- NAMPT (nicotinamide phosphoribosyltransferase)
- B4GALT5 (beta-1,4-galactosyltransferase 5)
- ZNF292 (zinc finger protein 292)
- LCN2 (lipocalin 2)
- NFAT5 (nuclear factor of activated T cells 5)
- ABCA1 (ATP binding cassette subfamily A member 1)
- TRIM2 (tripartite motif containing 2)
- EPSTI1 (epithelial stromal interaction 1)
- IFIT2 (interferon induced protein with tetratricopeptide repeats 2)
- TMC5 (transmembrane channel like 5)
- TUFT1 (tuftelin 1)
- TXNIP (thioredoxin interacting protein)
- GCLC (glutamate-cysteine ligase catalytic subunit)
- DPP4 (dipeptidyl peptidase 4)
- LPP (LIM domain containing preferred translocation partner in lipoma)
- AHNAK (AHNAK nucleoprotein)
- TNFRSF21 (TNF receptor superfamily member 21)
- CREB3L2 (cAMP responsive element binding protein 3 like 2)
- FZR1 (fizzy and cell division cycle 20 related 1)
- HS2ST1 (heparan sulfate 2-O-sulfotransferase 1)
- CTNND1 (catenin delta 1)
- FAT1 (FAT atypical cadherin 1)
- DUSP10 (dual specificity phosphatase 10)
- MYH9 (myosin heavy chain 9)
- LURAP1L (leucine rich adaptor protein 1 like)
- MX1 (MX dynamin like GTPase 1)
- PLOD2 (procollagen-lysine,2-oxoglutarate 5-dioxygenase 2)
- YAP1 (Yes1 associated transcriptional regulator)
- TBL1XR1 (TBL1X/Y related 1)
- MAN1A1 (mannosidase alpha class 1A member 1)
- YWHAZ (tyrosine 3-monooxygenase/tryptophan 5-monooxygenase activation protein zeta)
- PRELID2 (PRELI domain containing 2)
- GPRC5A (G protein-coupled receptor class C group 5 member A)
- TJP1 (tight junction protein 1)
- CEMIP2 (cell migration inducing hyaluronidase 2)
- ATP9A (ATPase phospholipid transporting 9A)
- NAALADL2 (N-acetylated alpha-linked acidic dipeptidase like 2)
- KIF16B (kinesin family member 16B)
- VEGFA (vascular endothelial growth factor A)
- HIVEP2 (HIVEP zinc finger 2)
- ELOF1 (elongation factor 1)
- ITM2B (integral membrane protein 2B)
- MLPH (melanophilin)
- MYO5B (myosin VB)
- ADAR (adenosine deaminase RNA specific)
- PRSS23 (serine protease 23)
- KLF3 (KLF transcription factor 3)
- KLF6 (KLF transcription factor 6)
- LIMA1 (LIM domain and actin binding 1)
- RBM47 (RNA binding motif protein 47)
- GPBP1 (GC-rich promoter binding protein 1)
- IFIT3 (interferon induced protein with tetratricopeptide repeats 3)
- ERN1 (endoplasmic reticulum to nucleus signaling 1)
- SCD (stearoyl-CoA desaturase)
- MYL6 (myosin light chain 6)
- PGK1 (phosphoglycerate kinase 1)
- ANXA4 (annexin A4)
- MAP3K1 (mitogen-activated protein kinase kinase kinase 1)
- MTUS1 (microtubule associated scaffold protein 1)
- SIK3 (SIK family kinase 3)
- MCL1 (MCL1 apoptosis regulator, BCL2 family member)
- PPP1R15A (protein phosphatase 1 regulatory subunit 15A)
- MX2 (MX dynamin like GTPase 2)
- USP12 (ubiquitin specific peptidase 12)
- USP54 (ubiquitin specific peptidase 54)

Decreased expression (100):
- CHST11 (carbohydrate sulfotransferase 11)
- TPT1 (tumor protein, translationally-controlled 1)
- EGR1 (early growth response 1)
- GMDS (GDP-mannose 4,6-dehydratase)
- HSP90B1 (heat shock protein 90 beta family member 1)
- H1-0 (H1.0 linker histone)
- ZMYND8 (zinc finger MYND-type containing 8)
- HSPA5 (heat shock protein family A (Hsp70) member 5)
- HCN1 (hyperpolarization activated cyclic nucleotide gated potassium channel 1)
- RUNX1 (RUNX family transcription factor 1)
- PAN3 (poly(A) specific ribonuclease subunit PAN3)
- ATP11A (ATPase phospholipid transporting 11A)
- ANKRD10 (ankyrin repeat domain 10)
- ITGA6 (integrin subunit alpha 6)
- XAF1 (XIAP associated factor 1)
- RAB7A (RAB7A, member RAS oncogene family)
- TNS4 (tensin 4)
- SPRED1 (sprouty related EVH1 domain containing 1)
- GAPDH (glyceraldehyde-3-phosphate dehydrogenase)
- SAMD4A (sterile alpha motif domain containing 4A)
- NF1 (neurofibromin 1)
- MAP7 (microtubule associated protein 7)
- RPS6 (ribosomal protein S6)
- STAT1 (signal transducer and activator of transcription 1)
- AHI1 (Abelson helper integration site 1)
- ANKHD1 (ankyrin repeat and KH domain containing 1)
- SQSTM1 (sequestosome 1)
- WSB1 (WD repeat and SOCS box containing 1)
- ARF1 (ARF GTPase 1)
- UFM1 (ubiquitin fold modifier 1)
- ASH1L (ASH1 like histone lysine methyltransferase)
- SPATA13 (spermatogenesis associated 13)
- LOC102724023 (glutamine amidotransferase class 1 domain containing 3B)
- ATP2C2 (ATPase secretory pathway Ca2+ transporting 2)
- MCTP1 (multiple C2 and transmembrane domain containing 1)
- CBFA2T2 (CBFA2/RUNX1 partner transcriptional co-repressor 2)
- ZC3HAV1 (zinc finger CCCH-type containing, antiviral 1)
- RRBP1 (ribosome binding protein 1)
- ABLIM1 (actin binding LIM protein 1)
- IRF1 (interferon regulatory factor 1)
- LYZ (lysozyme)
- HM13 (histocompatibility minor 13)
- PARP4 (poly(ADP-ribose) polymerase family member 4)
- PIBF1 (progesterone immunomodulatory binding factor 1)
- HDAC4 (histone deacetylase 4)
- ZMYM2 (zinc finger MYM-type containing 2)
- NKD1 (NKD inhibitor of Wnt signaling pathway 1)
- PATJ (PATJ crumbs cell polarity complex component)
- RPL34 (ribosomal protein L34)
- PTPN12 (protein tyrosine phosphatase non-receptor type 12)
- RPL7L1 (ribosomal protein L7 like 1)
- MAP3K5 (mitogen-activated protein kinase kinase kinase 5)
- HLA-B (major histocompatibility complex, class I, B)
- GNAS (GNAS complex locus)
- ARID4B (AT-rich interaction domain 4B)
- NPSR1 (neuropeptide S receptor 1)
- TTC3 (tetratricopeptide repeat domain 3)
- STAU1 (staufen double-stranded RNA binding protein 1)
- MORF4L2 (mortality factor 4 like 2)
- AP3B1 (adaptor related protein complex 3 subunit beta 1)
- PERP (p53 apoptosis effector related to PMP22)
- UBR1 (ubiquitin protein ligase E3 component n-recognin 1)
- NCOR1 (nuclear receptor corepressor 1)
- ERO1A (endoplasmic reticulum oxidoreductase 1 alpha)
- RHOBTB3 (Rho related BTB domain containing 3)
- DIS3 (DIS3 exosome endoribonuclease and 3'-5' exoribonuclease)
- MARCHF6 (membrane associated ring-CH-type finger 6)
- RIGI (RNA sensor RIG-I)
- GNB1 (G protein subunit beta 1)
- MAML2 (mastermind like transcriptional coactivator 2)
- PRKCA (protein kinase C alpha)
- NPAS2 (neuronal PAS domain protein 2)
- SEMA4B (semaphorin 4B)
- NUFIP2 (nuclear FMR1 interacting protein 2)
- HMGB1 (high mobility group box 1)
- SLC38A2 (solute carrier family 38 member 2)
- CDK6 (cyclin dependent kinase 6)
- MSI2 (musashi RNA binding protein 2)
- PTMA (prothymosin alpha)
- PCED1B (PC-esterase domain containing 1B)
- TMEM87A (transmembrane protein 87A)
- AGO2 (argonaute RISC catalytic component 2)
- INTS6 (integrator complex subunit 6)
- THOC2 (THO complex subunit 2)
- LCORL (ligand dependent nuclear receptor corepressor like)
- PMM2 (phosphomannomutase 2)
- AGR2 (anterior gradient 2, protein disulphide isomerase family member)
- PDIA3 (protein disulfide isomerase family A member 3)
- FUS (FUS DNA/RNA binding protein)
- MKI67 (marker of proliferation Ki-67)
- PPP1R12A (protein phosphatase 1 regulatory subunit 12A)
- WDR45B (WD repeat domain 45B)
- SPRED2 (sprouty related EVH1 domain containing 2)
- HIVEP3 (HIVEP zinc finger 3)
- VOPP1 (VOPP1 WW domain binding protein)
- MPHOSPH8 (M-phase phosphoprotein 8)
- GOLGB1 (golgin B1)
- PLSCR1 (phospholipid scramblase 1)
- MUC20 (mucin 20, cell surface associated)
- UBR2 (ubiquitin protein ligase E3 component n-recognin 2)
